Gene set: BRD-K63913457_-666_A549_24.0_h_10.0_um
Species: Homo sapiens
Database: Harmonizome dataset LINCS L1000 CMAP Signatures of Differentially Expressed Genes for Small Molecules
Set type: small molecule perturbation
Association: gene-small molecule associations by differential expression of gene following small molecule perturbation
Measurement: gene expression by L1000 assay

Increased expression (53):
- RNF167 (ring finger protein 167)
- IFI44L (interferon induced protein 44 like)
- SRC (SRC proto-oncogene, non-receptor tyrosine kinase)
- GRIA2 (glutamate ionotropic receptor AMPA type subunit 2)
- GCLC (glutamate-cysteine ligase catalytic subunit)
- SERPINB3 (serpin family B member 3)
- CD24 (CD24 molecule)
- TNFSF10 (TNF superfamily member 10)
- CKAP4 (cytoskeleton associated protein 4)
- HOXB2 (homeobox B2)
- TACSTD2 (tumor associated calcium signal transducer 2)
- VSNL1 (visinin like 1)
- STX1A (syntaxin 1A)
- S100P (S100 calcium binding protein P)
- TNC (tenascin C)
- HOPX (HOP homeobox)
- XAF1 (XIAP associated factor 1)
- SERPINI1 (serpin family I member 1)
- C1QTNF3 (C1q and TNF related 3)
- S100A7 (S100 calcium binding protein A7)
- FABP7 (fatty acid binding protein 7)
- VEGFA (vascular endothelial growth factor A)
- COL4A5 (collagen type IV alpha 5 chain)
- GBP1 (guanylate binding protein 1)
- IFITM1 (interferon induced transmembrane protein 1)
- ELP1 (elongator acetyltransferase complex subunit 1)
- SERPINB2 (serpin family B member 2)
- GPM6B (glycoprotein M6B)
- FBXL12 (F-box and leucine rich repeat protein 12)
- USP18 (ubiquitin specific peptidase 18)
- PERP (p53 apoptosis effector related to PMP22)
- GPR37 (G protein-coupled receptor 37)
- SUV39H1 (SUV39H1 histone lysine methyltransferase)
- PITX1 (paired like homeodomain 1)
- LYPD3 (LY6/PLAUR domain containing 3)
- HPGD (15-hydroxyprostaglandin dehydrogenase)
- MMP11 (matrix metallopeptidase 11)
- ISG15 (ISG15 ubiquitin like modifier)
- HERC6 (HECT and RLD domain containing E3 ubiquitin protein ligase family member 6)
- BCHE (butyrylcholinesterase)
- GPM6A (glycoprotein M6A)
- CCL8 (C-C motif chemokine ligand 8)
- CHAC1 (ChaC glutathione specific gamma-glutamylcyclotransferase 1)
- FOXG1 (forkhead box G1)
- LMO4 (LIM domain only 4)
- ATG3 (autophagy related 3)
- BLVRB (biliverdin reductase B)
- XCL1 (X-C motif chemokine ligand 1)
- GSTA4 (glutathione S-transferase alpha 4)
- S100A9 (S100 calcium binding protein A9)
- CRYAB (crystallin alpha B)
- PIH1D1 (PIH1 domain containing 1)
- SCEL (sciellin)

Decreased expression (45):
1060P11.3, ABAT, ABCC4, ADGRF5, ADGRG2, BAG3, BHLHE41, CA2, CHMP6, CMAHP, CPE, DHCR24, DKK3, EPS8, FHL1, FKBP5, IGF1R, IL1R2, ISYNA1, ITM2C, KCTD12, LDLR, LGALS4, MAF, MAOA,
MAPT, MBNL1, MGP, NPTX2, NTRK2, OLFM1, PAN2, PAPSS2, PRKAR2B, RPN1, SDC4, SNX13, THBS1, THBS2, TRIM2, TSPYL5, UCHL1, VDR, WWP1, ZFPM2
